Set: AE-39-DG66_10uM (part 1 of 2)
Species: Homo sapiens
Database: Harmonizome dataset NIBR DRUG-seq U2OS MoA Box Gene Expression Profiles
Description: Dose=10uM, (E)-3-[4-[[2-(5-fluoro-1H-indol-3-yl)ethylamino]methyl]phenyl]-N-hydroxyprop-2-enamide, Histone Deacetylase (HDAC) Inhibitors targeting HDAC9, HDAC5, HDAC7, HDAC8, HDAC11, HDAC10 (Novartis, 11035592)
Link: https://pubchem.ncbi.nlm.nih.gov/compound/11035592
Set type: drug perturbation
Association: gene-drug perturbation associations by differential expression of gene following drug perturbation
Measurement: gene expression by RNA-seq

Increased expression (1301):
CYP4F2, IRGM, ISG15, EEF1D, TMPRSS9, MT1X, HBA2, DISP3, PHLDA2, MMP10, GAST, CYP4F3, PLK5, TIMP1, RPL28, MT2A, MT3, SHD, CSF3, NEFH, ATP1B2, NR1H4, PLIN5, NOSIP, RPS5,
ATP6V0B, LOC112694756, STMN4, RNF138, AVPI1, MT1E, RPS18, MSRB1, RPS15, HBA1, TNFSF9, TMEM205, DNAJB1, BAIAP2, CHGA, RPL8, CCN2, BLVRB, MICA, PLK3, RPL3L, KRTAP3-1, CLU, CGREF1, KCNK9,
HPCAL1, UBA52, PCSK1N, DNAH3, FTCD, ARID5A, SQSTM1, CKB, NDUFV1, SLC25A21, CALY, DHRS2, PRPH2, SERPINB2, ASMTL, TCN2, ATG4B, GNB1L, DCXR, RPL35, PMM1, ELOF1, CHST8, MAP2K3, SERTAD1,
PIM3, RNASEH2A, DUSP2, GRN, AAMDC, IFI30, SDC4, CCS, PARP16, EGFL7, RPL36, COL26A1, ZNHIT1, SREBF1, HDAC5, EGR4, CARHSP1, CYP1A1, RPL18A, FLNC, COX6A1, RAB3A, SIRT7, NFKBIE, NR4A1,
PNPLA2, IZUMO4, UNCX, METRNL, ARC, ARFGAP1, ZNRD2, MRPL55, DYNLL2, SLC2A3, TUBB2A, HES6, TPRN, SURF1, BOP1, ADRM1, RHPN1, MRPL13, RPS2, C19orf81, RPS10, APEH, PIKFYVE, CSRP1, TFIP11,
AMDHD2, SMPD1, SMIM29, JPT1, RPLP2, CEP131, TUBB2B, RPL18, ATG2A, SLC52A2, DDIT3, ASL, HS3ST6, CHTF18, RRAD, EDF1, PAEP, ACOT7, KATNB1, NXF1, GADD45B, IFT22, TGFB1, GABRD, SF3B5,
ALDOC, PPY, CBX4, PTPN1, CALN1, ATOX1, CCND3, RPL37, CAMKV, RND1, KIF19, BRAT1, FOS, TIMP2, SCRT1, COPE, GSTP1, CARD19, SNAP29, RPS9, HRH3, RGS16, TUSC2, EHD1, SMPD3,
IER2, EPHB3, TUBA4A, AAK1, ADCK5, BIRC3, STC1, C11orf96, XIRP1, REEP6, HAP1, KLF2, MAP1S, GPAA1, GPX4, GAPDH, RPS27, ATP5F1D, NGFR, LSR, LMBR1, UBL7, RPL29, UBALD2, MICALL2,
RPL19, BOLA2B, ACAA1, UBL4A, CRISPLD2, TACC1, THEM6, DAGLB, PLA2G15, POMGNT2, SNRNP25, MAFF, CDC37, CHPF, PLCD1, LRWD1, LPIN1, PHKG2, IER3, PRKCG, KRTAP19-5, TSEN54, RNF114, ACOT1, ASB6,
QSOX1, IL11, AFTPH, RAB24, MARK4, CYSRT1, RPL11, SYT5, UPP1, MEGF6, GCAT, LMF2, GSTT2, PGP, FAU, FAM162A, WDR54, VGF, KLC3, ANTKMT, ZKSCAN5, ARL4D, NSMF, PEX16, SH2D4B,
P4HB, SCO2, INPP5K, TMC8, PLEKHO2, DAPK3, RPL38, R3HCC1, CCDC32, ZMYND19, RALY, PCYT2, RPUSD1, HMOX2, CRYBA4, ELOB, KCNQ2, ABTB1, FXYD1, SPSB3, ING1, MCL1, SNX8, GM2A, INTS1,
RPL32, HLA-DMA, OSER1, SOX8, TENT5B, SPATA33, ATG101, POP7, TXNIP, TEDC2, CHLSN, CPLX1, GCDH, MMP13, NKD2, GALK1, TMOD1, EIF4A3, ARL14, VAT1, SNAPC4, NANS, ARRDC4, RNF24, VDAC2,
NDUFB10, DUSP18, MRPL10, TK1, E4F1, RPS19, CDH15, PHOSPHO1, PGF, ENKD1, SLC9A1, PLEKHF1, YKT6, RHOB, SLC39A3, SLC25A4, SNN, PLEC, MRPL36, ACOT2, DENND3, MKNK2, SDF2L1, CRELD2, TBC1D20,
RPS11, ANGPTL6, CRLF1, SNAI1, PRMT2IP, ETV7, KRT17, NOP53, MFSD12, DUSP5, CIB1, NTMT1, PIP4P1, NDRG1, ZFYVE27, TINAGL1, CPTP, SPATA2L, CDK5RAP1, FOXO1, BAIAP3, SLC6A3, FAM89B, UQCRC1, CRTAC1,
DHDH, EXOSC4, HS6ST1, SELENOO, PRDX1, SRXN1, CLEC11A, SLC66A2, TRAIP, TCF15, MVD, LIN37, TMEM177, ARHGAP9, IGSF8, USP20, RPS28, RRM2, PCDH9, RELT, P3H1, MTMR14, GDAP1L1, TJP3, COQ8A,
SBSN, MT1F, OAZ1, GNG7, NDUFV3, RBM38, RPL37A, MMP1, CIAO1, C22orf23, MAFK, EIF3K, PI4K2A, BAMBI, INTS5, SIRT2, PRR20G, IPO13, A1BG, PXMP4, RACK1, MCOLN1, PPP1R16A, MAP1LC3B, SUPT5H,
DEF8, TPPP, BBC3, AREG, YIF1A, ZKSCAN1, GOLGA7B, ALAS1, SACK1G, NR4A2, SYVN1, CTAG1A, FLAD1, SLC38A10, SPATC1L, RAP1GAP, MAST3, RHBDD2, SLCO4A1, EDC4, TAOK3, TTC9B, CCDC85B, TPRG1L, FAM229B,
ZCCHC17, PKD1, NAA10, JMJD4, DUSP12, PTGS1, ETFB, ESS2, KHK, GGA1, SCYL1, ZMIZ2, RPL10A, ARMC7, RRP9, DNM2, ACSBG1, C1QL1, PLXNA3, HSPA1A, MAP3K14, NAA38, C1orf226, ZC3H12A, HYKK,
TECR, BRICD5, ALAD, PMPCA, ZNF581, ZNF707, ZNF324, TMEM208, SEMA6C, ZER1, UBB, STX1A, LCMT1, CHID1, FGFR1, RHEBL1, ARID3B, RUVBL2, ENO2, PER1, MPV17L2, HAGH, ABAT, RECQL4, ACYP2,
RPL23, RGS2, DRC9, WIPI2, PYCR3, GDE1, ELF3, NACAD, MT1G, EIF3C, MIGA2, RALGPS1, PISD, TTLL3, MCAT, SLC25A19, KIAA2013, CREB3L4, VASN, ZFP90, ZDHHC11B, SYN1, ABCA7, BRINP1, LRPAP1,
PCYT1A, BIK, SLC25A44, WIPF3, PITRM1, TMEM255B, NOL6, CCDC184, PTH2, RUNDC3A, SLC16A3, BATF, CHAC1, ZNF205, CYB5R1, VRK3, SNCB, N4BP3, ATF3, CYBC1, UBXN1, OTUD3, TOR1B, TMEM59L, NDUFA2,
TMEM52, SIRAL2, EDA, MFGE8, CYTH2, FOSB, AXIN1, CRK, MT1H, ARSA, ZFP36, HSDL1, SLC17A7, ODF2, EEPD1, FAM43A, ACADSB, SSR4, INAFM1, APLP2, TMEM41A, SAP30BP, SLC25A39, SLC2A14, TMEM198,
SCAND1, PLEKHH3, HID1, LGALS7B, POLR2H, ROPN1L, CHMP1B, OASL, TMEM86A, ATP6V0D1, FSCN1, SUPT6H, PUSL1, EMC3, RTF1, ACAP1, PAG1, SOWAHC, ZNHIT2, TRAPPC6A, EIF3L, BRI3BP, MED29, RNASEH2C, STAT1,
COX4I1, ZSWIM8, PDCD11, PHETA1, CD40, RAET1G, NAGK, STARD5, JMJD6, ROGDI, CLSTN1, MAPK8IP2, IL23A, SIPA1, SLC12A4, RPS21, CHST12, PLEKHM1, CLPTM1, RADIL, STOML1, IFT27, ID4, CXXC1, DPCD,
PI3, SIGIRR, CPEB4, EXT1, MOB2, CTSB, TRIM9, BCAS3, ZC3H10, SMARCD2, TBC1D16, ITIH5, RPL15, FHOD1, RSL24D1, CABIN1, IFI27L1, NAPRT, ZNF90, CDC42EP2, PAXX, LRRC23, ERN1, RNASET2, MSX1,
FAM234A, YPEL3, PPARD, TNFRSF10B, MUL1, DGAT2, WNT9A, TULP3, SAP130, HLA-A, FRY, GPC2, WIPF2, RNF25, HMGCS1, KIF26A, FAHD2B, RAB33A, METTL26, GPX3, FDXR, DACT3, SBF1, DMAP1, AGFG2,
RPL3, MAFA, KCTD5, FOXA3, MAPKBP1, NPDC1, CPA4, POLR2L, RASAL1, ZNF526, TMEM145, NQO2, SLC60A2, SLC25A28, IDH2, AP2A1, DHX34, NATD1, FXR2, RNF145, MAP1LC3B2, POLD4, MAX, CDKN2D, INO80B,
TMEM120B, ACTN2, PPM1J, FLYWCH2, TBC1D10A, DGCR6L, SDHAF1, DUSP7, CDPF1, NCAM1, MRPL40, PTGES, PLCG2, CHCHD7, TNNI3, SLC25A25, TTYH2, PPP1R12C, TMCC2, ZNF791, NGEF, KCTD11, ITPKA, TALDO1, FOXO4,
WSCD1, AFMID, EHBP1L1, TUBB3, ZNF611, MED9, SUFU, WDR83, CYTH1, NPRL2, MAPT, ZNF316, TRPT1, PIGH, CAPN5, LGMN, NUDT22, RMC1, WDR47, STAP2, TUT1, CRYM, HIF1AN, RUNDC1, C19orf73,
RHOF, TENT5C, GTF3C5, TUBGCP6, TMEM41B, PMVK, PPP1R35, KLHL21, RPUSD2, MANF, NUAK2, C11orf24, ZNRF3, SYNGR2, CACNA1G, SYP, TOM1L2, CLBA1, ATP5MC3, FARSA, IL11RA, CDK2AP2, SLC45A4, VWCE, POLM,
NKD1, LRRC14, TKT, PRR5-ARHGAP8, IRF1, FBXO36, GPS2, TRPV2, ORMDL3, CCNL2, NFKB2, ANKRD37, ARPC5L, SPG7, FASN, VPS37B, ARHGAP27, ENGASE, CSRNP1, ZNF280A, TCTN2, EPAS1, ACHE, ARRDC1, UBE2O,
TBCC, KIFC2, WRAP53, RRAGC, CHMP1A, SELENOM, SIRT4, CISH, SERINC3, COL6A2, ALKBH7, LTB4R, OSBPL2, EMILIN2, INKA1, GPRIN1, INF2, CHD4, BRMS1L, ORAI1, CLTB, SWI5, AP1B1, SEPTIN4, RPL27A,
PCYOX1, DHCR7, LHX5, GPRC5B, TRIM11, PRICKLE1, ACADS, AURKC, NAT8, LYPD3, TMEM63C, PPP2R5B, FAAP100, UBL5, GGA3, PCID2, SH3GLB2, FBXL18, FAM53C, TAC4, CTDP1, RGS3, NCOA3, SLC30A3, SCGB1D1,
CASZ1, PPP1R7, OLFM1, LENG1, RDH13, PIGQ, MDH2, DOK4, FSD1, LMNA, NAIF1, ZNF350, TSTD1, TOLLIP, MICU1, SLX1B, BUD31, EFNA3, DHX8, RAB40B, SLC25A42, SLC27A4, LACC1, ABCB1, GSTM3,
GATA4, SLC23A1, ZNF782, APRT, NTHL1, FAM222A, RIMKLA, SEC14L5, GTPBP3, HELZ2, RNASE7, OCEL1, TNFRSF9, HMGXB3, KIAA0513, DENND6B, WNT4, HLA-DQB2, NLRP1, ADAM17, OLIG2, TSPAN33, MAPK8IP3, C12orf60, MIDN,
SPIRE2, INSIG1, SPAG4, ACSL3, ABHD11, PARD6A, AP5Z1, ANKRD13D, FGFR4, TANK, ZNF57, MYO1F, MYO9B, PHF1, WDR24, HBEGF, WDR25, SNTA1, CDC6, BSG, CD82, POLR2J3, KRI1, RASA4B, FRMD8,
CCNYL1, RNF181, LMTK3, LZTS1, ECE1, WSB1, EGR1, TRAF4, PPARA, ZNF394, MAN1C1, MYLIP, AGPAT2, STARD3, EPOR, SFI1, MPG, PODXL2, HIP1, ZFYVE1, CDK11A, SNF8, SCPEP1, SEMA3G, SLC27A1,
NRIP3, ALDH4A1, SPANXN3, PROX1, RASGRP2, FASTKD4, ZNF513, MYL12A, GSN, BIN3, MUC2, DNAJC16, RSBN1, BCL2L12, GOLT1A, RIMS4, CHKA, CROCC, WHRN, NDUFS7, IGSF11, SUN1, SERPINE1, FBXL15, GTF2B,
TMEM201, RPL26, CNNM4, EZR, ATAD3A, MAN2B1, HELZ, CDKN1C, ZBTB48, MTRF1L, TXNDC17, CTNNBL1, CCDC134, TOMM20, LRRC46, GMCL1, TMC6, HLA-F, LMTK2, BEST4, NFIL3, GOSR2, COLQ, TANGO2, B3GAT3,
ANKRD54, COL11A2, DNAH17, WDR45, SCN3B, PPP1R10, MPND, ZNF606, THAP7, ETV5, CTU2, POLR3H, CARMIL2, PPOX, SLC35H1, GMPPA, UTP6, ABHD17A, SPINK1, FBXO10, SURF2, POLL, NAPSA, ITGA2, ING5,
CCL20, POLR1D, NR4A3, ZNF703, JSRP1, AP3B2, STUB1, TEKT4, IMP4, CLIC3, YPEL4, PRADC1, ZNF222, TYRO3, FBH1, NOP2, LRRC73, ARHGAP4, CD55, GGT7, SLC2A11, JUND, ULK1, RTN2, ICAM3,
MRPL37, SLC25A29, GPAT4, IFI6, DCDC2C, IRF3, PACSIN2, MICAL3, IFT43, RPAIN, DNHD1, RAB39B, GPR3, SGTA, ANKRD23, CCNO, DSE, TSPYL2, MBD1, HTRA2, NGF, IDH3A, VPS16, THAP4, DMWD,
FBRSL1, PITHD1, SAT2, ZNF174, ZFP41, MMP9, CIAO2B, PPFIA1, FAM43B, CAMK2N2, PLEKHB2, MSTO1, DNASE1L2, NOMO2, PTTG1IP, RNF40, RTN4R, ADIPOR2, SYT7, USP35, NSDHL, ZNF671, EPN1, RASA4, MPST,
UBOX5, PLIN3, TSPAN7, ZMAT5, GFPT2, CBX8, PFKFB4, GPHRA, CETN2, RPS6KA1, SLC1A4, KBTBD6, CACNA1H, MEN1, EFNA4, LPCAT3, ZBTB9, GNL1, DRG2, KLHL28, HMOX1, IMPDH2, EDC3, ALKBH2, CHST2,
TEX9, NEURL3, GTF3C1, NDUFB9, EHD4, CBFA2T2, UFD1, HTR3A, PIGM, ACD, MAST4, ONECUT2, ANKZF1, SULT1A4, AUP1, PPM1N, ZNF696, AKR1C3, PLAUR, SLC12A9, BNIP3, IFFO2, DCAF11, SHB, NUP210,
DFFA, SMIM1, TCTA, GUSB, DZANK1, TEAD4, ZNF48, EEF1G, SLC19A2, IER5L, PFDN6, COL6A1, CAMK2G, STX5, SMAP2, GBA2, FLYWCH1, ZNF622, PLEKHH2, SNX30, NEDD4L, TAF1C, UBE2L6, PIMREG, ASPNAT,
FBXO31, FXYD7, C9orf78, MMP15, ETNK2, ERCC2, DNAI1, KLF15, METTL23, ACAD10, SKI, TRIM3, PSMD3, SAMD4B, ZC2HC1C, PRKAR2A, KIF13B, AKAP8L, C2orf81, RAB35, SLPI, TDRKH, MRPL4, RRP1B, OGFR,
FBXW5, IL15, ISL2, METRN, RNF216, TMEM179B, HCN3, CEBPB, VPS18, HOOK3, EXTL3, DCUN1D2, DGKQ, ALKBH5, NEBL, DCTN5, SCAP, PPP1R15A, RASD2, AK1, UBAP2, NECAP2, LYST, PML, RRP7A,
TMEM120A, POU2F2, PPP1R13B, SESN2, STAT3, ZBED8L, CAPN10, DNAAF3, RANBP10, CBR1, UBTD1, SLC26A6, SENP5, VWA5A, PLD3, HES7, MORN2, PFDN5, SEZ6L2, SFR1, RFNG, APOE, MCRIP2, SERTAD3, ARID3A,
GCNT1, TYW1B, TIGD3, RELL2, STYXL1, CA9, CBARP, ZCCHC24, TRMT10B, HCST, TPGS1, RAB11FIP4, CLCNKA, NELL1, ABHD6, EIF4EBP2, ASAH1, WIPI1, BLCAP, LRFN3, SERTAD2, NTNG2, RPA3, HSPA1B, SPTBN4,
PPP6R1, FBXL12, MAPK8IP1, BTG1, GNAI2, SLITRK4, RPL36AL, TRIB1, CA2, TOR1AIP2, PGM2L1, ENDOV, GFOD1, EME1, TM4SF19, FCHO1, FAHD1, FZD4, TYK2, ATP8B3, TOX4, SEC11C, RNF31, HLA-E, TERT,
ANKRD13B, ZNF777, MCRIP1, KCTD2, UBE2B, TECPR1, FSTL4, DPYSL4, DNAL4, UCN, TUBB4B, EIF3G, BIRC2, CLTCL1, ACSS2, NDUFA11, ERG, UBN1, CLCN4, ZNF841, ADRB2, GCH1, MAP3K3, CFAP46, SLC38A1,
MRPL41

Decreased expression (2044):
TRIP6, NNMT, HDGF, TUBB, SERPINH1, DTYMK, PCLO, ANP32B, CRYAB, CDK4, CLPTM1L, AP1M2, TUBA1B, TPM1, HSPB1, CRTAP, PCBD1, TMSB4X, NEK6, S100A10, KRT80, PDLIM1, PSMB5, CAV1, HRNR,
CSDE1, AXL, IRAK1, FSTL1, RANBP1, NUCKS1, RAB34, STMN1, GNB1, ANXA2, COMT, BRK1, BIRC5, FHL2, PHF19, TYMS, RAB15, LARP6, PDLIM2, NUPR1, FUCA2, CCND1, MAGED1, JTB, TPGS2,
LOXL4, CAPN2, COMMD7, IL18, TUBA1C, RAB32, LSM7, MYEOV, CTSC, GNAS, UBE2E3, CMTM3, RAN, S100A2, CCDC9B, HNRNPUL1, SUMO2, KCTD15, SEPHS1, ATN1, CKAP4, HIGD2A, MFAP2, ANXA10, MTCH1,
FIS1, LRRC41, SRI, ANAPC16, SHC1, PFDN1, KRT81, FJX1, SUN3, SHISA5, DNPH1, HSP90AB1, LOXL1, SCARA3, HNRNPD, KCNN4, HOMER3, AMIGO2, CMBL, HMGB2, S100A11, ATRAID, PEF1, TRIM58, NPM1,
VIM, MARVELD1, SPARC, ALDH3B1, EDN2, HDAC7, BABAM2, BID, PARVA, MTA3, NDUFAF8, CDC42, SMG9, ITGB5, RBM3, CENPM, TGFB1I1, ADI1, MTHFD1L, TAGLN, YWHAE, HAPLN1, CKS1B, UBTF, ARPC1B,
TMEM126A, RBX1, PFN1, EVA1A, ITGAE, TRIM16, XRCC6, PHLDA3, SMARCB1, YWHAQ, GPX8, FOXD1, PTMA, ARHGEF40, MICALL1, AURKA, URGCP-MRPS24, ANP32A, GTF3C6, ANAPC15, SNX5, CCT5, HDGFL3, ID3, CHRAC1,
PLP2, TMA7, TCP11L1, MSI2, BEX3, SDC1, SRMS, NAP1L1, ZNF655, HNRNPC, RHOBTB3, PSMA1, UBE2L3, MRPS21, MINDY4, CCND2, COL1A1, SCHIP1, SYNPO, MICOS10, TIMCC, NME4, RBP1, GNG5, PLAC8,
YBX3, NQO1, ABLIM1, USP22, REPIN1, ANP32E, TSPO, MAPK1IP1L, CAVIN1, NF2, KRT75, CD151, APEX1, RBM14-RBM4, RHOA, TMED4, RNF7, EIF4G2, MSANTD3, DNAJC9, HNRNPK, RAD23B, PABPC1, TFDP1, GTF3A,
UBE2E1, KCNMA1, EIF2AK4, ANXA8L1, C22orf39, TNNT2, VDAC1, CCDC80, METTL9, BCL2L1, SEPTIN9, C1orf53, CALM2, RAD23A, HCFC1, SPATS2L, MOV10, MDK, RHNO1, SIRPA, XRCC5, CENPV, DUT, MCRS1, TOMM22,
FRMD6, PTPRA, PPP1R14B, MORF4L1, HNRNPA2B1, TMEM250, HDDC2, SZRD1, SOX12, KIF5B, MICAL2, KLK6, ERG28, ANXA1, ERH, CTDNEP1, PSMB6, ANKRD40, IDS, CXXC5, RNF5, IFITM3, UBE2D3, ILF3, KTN1,
CDC123, CCNB2, TZMP1, CCDC102A, RCC1L, STOML2, TXNRD2, SPG21, HINT1, EIPR1, BABAM1, TUBB6, C1orf198, TRPM2, RBMX, CSE1L, ZNF32, YWHAZ, CHD3, TGFB2, TXNDC5, GSTO2, ADNP, VOPP1, SSRP1,
MAGED2, NCSTN, NUP62, NSD2, SH3KBP1, PIAS3, SNRPC, CNDP2, PEMT, HNRNPA3, UBE2C, ANO2, NCOR2, RNF103-CHMP3, MCM3, TYW3, FAM111A, KIF20A, TLE5, COL16A1, TMEM123, PSORS1C1, MRPS16, UNC13D, CUEDC1,
EID1, IGFBP5, SYNJ2BP-COX16, SYNCRIP, GPATCH4, RAB8A, UBE2Z, REXO2, ACKR3, USP13, PMF1-BGLAP, PTPN18, CNN3, OIP5, HSPE1, ZNF580, SMIM10L1, SYDE1, SMARCD1, ARL8A, UQCR10, ATIC, PTPRF, SYTL1, NEDD8,
SEPTIN8, PGM1, SFPQ, NDST1, COMMD4, CLNS1A, ANXA11, SDR39U1, MID1IP1, PACSIN3, MGAT4B, NFIB, COA6, SCRN1, STK25, ARID1A, AKIP1, CERS2, TMED10, KCNJ3, SLC7A11, CMTM7, TCF25, KCNH8, CAPNS1,
THY1, CENPF, DYNLL1, SMURF2, KPNB1, CAPZA1, EIF6, MBOAT7, MMP24, PARP2, SELENOH, C6orf136, SNRPG, TNFRSF1A, KEAP1, DDX60L, QPRT, SKA2, DDX17, LRR1, CDK6, PDIA6, BOD1, ZBED1, VRK2
